Organism: Homo sapiens
Source: Harmonizome dataset NIBR DRUG-seq U2OS MoA Box Gene Expression Profiles
Set type: drug perturbation
Association: gene-drug perturbation associations by differential expression of gene following drug perturbation
Measurement: gene expression by RNA-seq

Increased expression (34):
BLVRB RNF138 PHPT1 ROMO1 HSD17B10 NDUFS7 RPS15 MICOS13 TIMP1 EIF5AL1 SEC61A1 RHOG NDUFA3 RPL15 AURKAIP1 ATOX1 EIF3G COX8A CS ARHGEF37 NONO HMGA1 FAAP20 PMEPA1 RPL37A
NDUFA11 PLPP2 PRAF2 BTAF1 HYAL2 SSR4 TBCB NDUFB7 KCNN4

Decreased expression (70):
- STX18 (syntaxin 18)
- RSL24D1 (ribosomal L24 domain containing 1)
- RPL17-C18orf32 (RPL17-C18orf32 readthrough)
- YBX1 (Y-box binding protein 1)
- GTF3C4 (general transcription factor IIIC subunit 4)
- APOBEC3B (apolipoprotein B mRNA editing enzyme catalytic subunit 3B)
- PRDX3 (peroxiredoxin 3)
- ZKSCAN5 (zinc finger with KRAB and SCAN domains 5)
- RPL27 (ribosomal protein L27)
- TARDBP (TAR DNA binding protein)
- RPS27A (ribosomal protein S27a)
- PGK1 (phosphoglycerate kinase 1)
- KDM5A (lysine demethylase 5A)
- RPS20 (ribosomal protein S20)
- SRSF2 (serine and arginine rich splicing factor 2)
- RPS23 (ribosomal protein S23)
- PAPSS2 (3'-phosphoadenosine 5'-phosphosulfate synthase 2)
- NBEAL1 (neurobeachin like 1)
- NSD2 (nuclear receptor binding SET domain protein 2)
- RPL34 (ribosomal protein L34)
- CFL2 (cofilin 2)
- TPT1 (tumor protein, translationally-controlled 1)
- SRSF9 (serine and arginine rich splicing factor 9)
- ARPC2 (actin related protein 2/3 complex subunit 2)
- STMN1 (stathmin 1)
- TUBA1C (tubulin alpha 1c)
- MTCH1 (mitochondrial carrier 1)
- UBE2Q1 (ubiquitin conjugating enzyme E2 Q1)
- RPL3 (ribosomal protein L3)
- GGCX (gamma-glutamyl carboxylase)
- MAGEA12 (MAGE family member A12)
- CYCS (cytochrome c, somatic)
- RPL9 (ribosomal protein L9)
- TPGS2 (tubulin polyglutamylase complex subunit 2)
- RPS13 (ribosomal protein S13)
- LGALSL (galectin like)
- ACTG1 (actin gamma 1)
- FUCA2 (alpha-L-fucosidase 2)
- EIF1 (eukaryotic translation initiation factor 1)
- SNRPC (small nuclear ribonucleoprotein polypeptide C)
- SFPQ (splicing factor proline and glutamine rich)
- NDUFA6 (NADH:ubiquinone oxidoreductase subunit A6)
- PSMA1 (proteasome 20S subunit alpha 1)
- GTF2E2 (general transcription factor IIE subunit 2)
- CDK4 (cyclin dependent kinase 4)
- ZSCAN29 (zinc finger and SCAN domain containing 29)
- CDKN3 (cyclin dependent kinase inhibitor 3)
- BNIP2 (BCL2 interacting protein 2)
- ALDH9A1 (aldehyde dehydrogenase 9 family member A1)
- RPL23A (ribosomal protein L23a)
- XPO5 (exportin 5)
- ATP5PB (ATP synthase peripheral stalk-membrane subunit b)
- SRSF6 (serine and arginine rich splicing factor 6)
- COA1 (cytochrome c oxidase assembly factor 1)
- DHRS2 (dehydrogenase/reductase 2)
- SNX5 (sorting nexin 5)
- EEF1A1 (eukaryotic translation elongation factor 1 alpha 1)
- ILF2 (interleukin enhancer binding factor 2)
- PNMA1 (PNMA family member 1)
- AKR1B1 (aldo-keto reductase family 1 member B)
- SNAP29 (synaptosome associated protein 29)
- RPS17 (ribosomal protein S17)
- DYNLL1 (dynein light chain LC8-type 1)
- RAD21 (RAD21 cohesin complex component)
- MAGEA4 (MAGE family member A4)
- TMEM91 (transmembrane protein 91)
- CMTM3 (CKLF like MARVEL transmembrane domain containing 3)
- RPS3A (ribosomal protein S3A)
- TMEM106C (transmembrane protein 106C)
- RPS6 (ribosomal protein S6)

Set: AA-33-DN24_0.01uM
Dose=0.01uM, Olprinone (Novartis, 4593)
Link: https://pubchem.ncbi.nlm.nih.gov/compound/4593
